# GSE135030 3 V 1 FLUDARABINE HUMAN

Organism: Homo sapiens
Source: Enrichr library RummaGEO DrugPerturbations 2025
Set type: genes differentially expressed after treatment with a drug or compound
Resource: https://rummageo.com/

Up-regulated or higher (876):
TRAM1, ADGRV1, TMX3, POLR2J2, TREM1, NLGN4Y, FRMD5, FAM171A1, MRPL32, C17orf78, ALG6, NFIL3, RECQL4, DHX32, VCL, SLC2A5, ATP8A1, CD79B, LDLR, MAN1C1, PALM2AKAP2, HAGHL, NUP155, SLC35F5, TRMU,
SRSF2, DTWD1, PM20D2, ANXA2, PUS7, MAGT1, RCBTB2, UXT, C15orf62, CCR8, GZMK, SLC39A10, HPGD, RBFA, H1-0, OTOGL, FRMD4B, ANO7, DGKD, GOLM1, RGS6, MPLKIP, PBK, STAP2, IRAK3,
MCM8, CLHC1, CHAC2, TSGA10, HHAT, ORC6, TRNT1, TPBG, RNF125, KLHL13, TGFBR1, FAM133B, YBX3, ZCCHC14, SMYD2, PLEKHA7, GCNT2, LRRC4, DDX3Y, ZBED8, EVI2A, CDK13, DUT, LOC102724023, FN3K,
PSME2, GGACT, PTPDC1, TNFRSF10A, MCM3, GPER1, TK1, GRAP2, SNRPD2, IGF2BP3, MALT1, NCAPG, RFLNB, GINS1, ABLIM1, ZNF382, INSIG1, FFAR1, OCLN, NDC80, MS4A1, PPM1L, ADAM9, DMKN, ITPA,
SETD7, SFRP2, TRIB2, CENPM, NME8, KDM5D, TNFSF10, GNLY, MAP3K13, MMRN1, XRCC3, SLAMF6, FAM120AOS, MYBL2, PIGV, GDA, NAIP, COL4A4, RESF1, RBM47, AK2, SLC35D4, CLCN4, CENPU, AVL9,
MICU2, TRABD2A, CLSPN, ALG8, LAP3, GNPNAT1, TMEM161B, PPIAL4A, TDG, RNASEH2B, PRKCE, PTK2, ARL4A, MS4A7, PXMP4, ALOX5AP, CYREN, AMMECR1, MYLIP, RPS4Y1, TLR1, ZSWIM6, RAD51, PRSS58, SPCS2,
UNC13C, TRA2A, FANCI, FANCM, BUB1, ISG20, CHRNA5, ACTR6, GPR180, TBXT, RNF138, UNC13B, RCC1, CR2, NUDT8, BASP1, MCM10, UBA3, PTPN22, NETO1, MSH2, CASP8AP2, H2BC26, CYP2R1, POMT1,
ZNF518A, ALDH7A1, ANKRD37, ADPGK, ZNF92, CDKN2C, KLF2, SPARC, EXOSC9, INTS10, GGCT, NIPSNAP3A, ANGPTL1, KCNMB3, RPSA2, USP48, TMOD2, FAR1, SLBP, SPDYE5, SNX9, WWC3, NCAPD3, CD19, E2F2,
QSOX2, TRAF3IP3, IKZF1, ZBTB8A, PPIL1, ATM, REC8, SQLE, INTS13, SKA1, BET1, VRK1, C1orf74, GMFB, BOLA3, ZC3H12B, TLR10, MGAT5, TP53INP1, VMA21, PCDHA6, RFC3, SLC12A6, TIGD1, HSH2D,
MCM7, FJX1, RGS20, SLC16A7, VHL, ALG5, HMGN3, ZDHHC6, GAPVD1, GPR160, RAB3B, PIGN, ZFY, SLC33A1, SMCO4, SLC50A1, LYSMD3, FAM89A, MYO1D, STXBP1, MYO19, PPIP5K2, IRAK1, LCK, STK38,
MMD, PMP22, ASAH1, LYRM2, DERL3, ELOVL7, TIMD4, SLC45A3, FBLN5, FARSB, H2AZ2, POLE3, ZNF367, ZC3HAV1L, DEGS1, GAS7, PCNT, TRDMT1, CLIC6, ERVK3-1, BCL2L11, STARD13, LTB, CHCHD7, OAS2,
ZNF555, NPIPB2, SLC1A4, EPB41L4B, LRRC59, FIRRM, SLC17A9, ARHGEF7, WDFY4, TMEM45A, ANKRD6, SUSD3, IGF2BP2, SLC26A6, AK1, GPR18, DPM1, WASHC3, FEN1, JAG1, RIGI, DHCR24, TBC1D9, GAS2, PCLAF,
ST8SIA4, RBPMS2, PAICS, ANK3, TRIM25, SRSF1, SLC35F3, INSIG2, MTUS1, HDAC1, UNC93B1, TMPRSS3, MLKL, MYD88, FCRL3, SRSF7, DHFR, CHRNA6, PALLD, EXOSC8, GALNT1, ZNF117, SAR1B, MUSK, CXCR4,
IL19, UNC50, GZMA, EVL, BICDL1, SRRT, ANAPC5, PDE3B, SMC6, SH3RF3, NDUFAF6, NREP, EYA1, ALG11, PAPOLA, BLK, SAMHD1, PTPRCAP, TMEM154, KDM7A, SGCE, ST3GAL1, ANLN, CDC6, MANF,
MOXD1, B3GALT9, TAGAP, FILIP1, CA8, SMAD1, SLFN14, TRAF5, ENKUR, CYP51A1, CEP15, SYDE2, LIPH, FAF1, TAPBPL, DIPK2A, CDC7, PLPP6, TTC39C, SFXN2, DOCK5, P3H2, GON7, ZNF655, MAPK10,
ELOA2, TFPI2, IL13RA1, ENTR1, CCDC150, CR1L, LHX2, SLC20A1, GSTT1, POU4F1, YWHAB, UGT8, RBBP7, CDCA7, TRA2B, HELLS, HMGCS1, CENPI, CFAP44, KLRF1, RIMKLA, SLC9A9, CAAP1, IRF8, TFDP1,
UHRF1, ITGB3, TMEM63A, RAB4A, LAX1, COA1, FANCC, CD53, ABHD3, ORC4, L3MBTL4, MED20, DCLRE1C, PEDS1, GTF2IRD2B, PACSIN2, RBMS1, SFTPA2, EPHA10, BLM, TTR, SPC25, SAMD9L, EZH2, BMP2K,
RHOH, PRKD3, ACKR3, NT5C3A, ZNF10, E2F8, GEN1, CCDC6, PPFIA4, RRAGD, MED13L, CRTAM, EMC1, FAM76B, PSPH, DBNL, MYO7B, WEE2, CELSR1, CUZD1, IL16, DTYMK, TMEM65, NMI, STK17B,
SAMSN1, CARS2, PRNP, SCART1, SEL1L3, HM13, GCSH, CD83, BCL2L10, ZNF107, SIX1, HMGB1, LNPK, RBBP8, PRXL2C, SLC25A13, SNAP25, AIM2, ACKR4, MMAB, ARHGEF4, LBR, IFI16, NME1, SAMD13,
SLC7A8, CDK5R1, TRPM7, CYSLTR1, CCL2, CCSER1, DENND2C, CFAP96, CLMB, PPWD1, ARL14, TNFSF13B, WSB1, EPSTI1, NCAPG2, NPM2, TRAM2, DCAF13, MROH8, EXO1, ERCC6L, IMPA2, ICA1, CAV1, FKTN,
UST, PIEZO1, POLD2, ZNF831, KLHL14, GRAMD1C, CD109, SELL, DTX1, KLHL23, HTR3A, TRERF1, ZNRF3, ESCO2, MEF2A, SLAMF8, GNB4, GPCPD1, HCK, C1orf21, SEC11C, STMN1, USP28, HDAC9, GPM6A,
PVRIG, ENOSF1, SPCS3, NIBAN3, BANK1, CLDN23, POMP, SCAI, FMNL2, SRSF3, NUDT6, ERICH3, HSPA4L, PDSS1, IL18R1, TBL1XR1, GINS2, VANGL1, TAF9, APLF, FLT1, NOP58, NT5E, PNPT1, PTPN13,
FAM111B, ITGAM, RPE, USP21, ISG15, BRIP1, SERPINB6, DCK, AGPAT5, AFF3, CMC1, WDR90, KCNA3, SLC37A2, TREML2, FAM24B, IGF1R, NXT2, EXOSC2, DYNC2I2, RNF130, BHLHA15, HCN3, PEG10, RAD51AP1,
FUS, FZR1, CNGA1, LEF1, NRCAM, TMEM243, HSPE1, HTRA1, DMTF1, CCR6, DDX60, DNASE1L3, AKT3, SEPTIN2, TPP2, IFT25, SGK1, BIN3, HMGCR, MTERF1, XBP1, BCL7A, PRDM13, TIAM2, PCNA,
ALG2, RNASEH2C, XRCC2, MFAP3, FABP5, ABCA6, VKORC1L1, PTPN2, IFT70B, ARL4C, PCDH9, NMNAT1, C21orf58, PLEKHG7, RNASEH2A, H4C15, TMEM156, CLCN6, HEATR3, ICA1L, DPP4, POLR3H, KCNA1, MVK, MELK,
SCCPDH, SATB1, MCPH1, FUT8, ZBTB26, ZWINT, FBP1, CABP1, CDC16, CAMK4, CCDC110, RTL5, CYP1B1, S100PBP, ANKRD10, GSDME, ZDBF2, LPP, SEPTIN3, TACSTD2, LYRM7, STK39, UBTD2, CCNE2, DNAJB14,
TANC1, NPIPB5, LGMN, PAQR4, MACROH2A1, RSRP1, DDX60L, ATP10D, PTAFR, EEF1E1, PIGW, NAPEPLD, APBB2, ZNF789, MYSM1, JHY, RMI1, IFIT3, PLAAT2, ARL6IP6, KIAA1549L, MTG1, IL10, CYCS, TRPC1,
DNHD1, SLC7A5, FYN, INPP5F, AICDA, PPAN-P2RY11, CR1, ADAM17, CREB5, STX7, BCAS1, IRF7, NRIP1, SLC25A15, EFNA5, BORCS8, E2F1, HSD17B7, FBXO43, ZNF595, SPC24, GIMAP6, HAVCR2, DPY19L1, KLF3,
ERAP1, CDK14, LACC1, GINS3, PLXNC1, NIPAL1, SH3BP5, LILRB1, FCMR, BZW2, PARM1, ZNF891, DHCR7, SUN1, SLC31A1, MYBL1, TNFRSF19, SORBS2, LIPG, SCML1, KLHL5, PINX1, FGD2, CHEK1, SLC22A5,
RUBCNL, CCDC141, WDR36, COX20, CCDC74A, BRCA1, ZNF605, TMEM97, PRKAG2, ONECUT2, HOMER1, PDE1C, SEH1L, METTL8, LPCAT1, LMBRD2, B4GALT1, WHRN, STC2, ADSL, XAF1, ILKAP, AMN1, CCZ1B, PALD1,
SELENOI, GOLGA8R, PRSS2, GLCCI1, PLAG1, MBLAC2, SIRT5, FANCD2, RFC2, ERCC8, SRSF10, TRIP13, MCM4, SAMD9, ATAD5, NAE1, GLRA3, TP53RK, SYPL1, DCAF17, PCYT2, DDX39A, IFI44L, IARS1, ZNG1E,
FDFT1, STYXL1, FIGNL1, POLR3G, RBL1, RHOBTB2, HLA-DRB5, THOC1, CDC25A, BRI3BP, DEF8, FANCA, STK17A, PANK3, TMEM200A, AANAT, TNFRSF11A, SLC35E3, P2RY1, MCTP1, KCTD20, ZBED2, DDX11, HMX3, PCBP3,
DDX55, ZNF395, SLC16A6, PLAC8, WDR17, SCG5, LRP12, CD300A, SNRPD3, PPY, STK38L, MPV17L, ASCL1, SLC25A37, SCIN, MZB1, CMPK2, DNA2, C1GALT1, CDC45, IDI1, ZNF273, SLC19A1, CHI3L2, RAP2A,
SLC25A17, MTBP, HDHD5, TMEM192, RCCD1, COL19A1, NRARP, UGGT2, ZNF429, IFI44, PTCH1, NPIPB13, SH3GLB2, CD99, THEMIS2, SECISBP2, MGAT4A, TARBP1, PAQR8, METTL2B, CHST10, MARCHF3, ID3, ITGA4, KNTC1,
HSPA13, GVQW3, MX1, WDR76, DSCC1, ANAPC7, PRB3, FDPS, SLC14A1, LYPLAL1, PARVG, TMEM165, SCD, UTY, SEC61G, SIKE1, ALPK2, SKA3, PPP2R2C, USP9Y, RNASE6, KCTD12, MGMT, DSG2, DENND2D,
HMGN2

Down-regulated or lower (1360):
A4GALT, AAAS, AAMP, ABCA12, ABHD2, ABHD4, ABHD8, ABR, ABTB1, ABTB2, ACADS, ACADVL, ACAP1, ACAP2, ACBD3, ACCSL, ACER2, ACOX1, ACSL1, ACSL4, ACTN1, ACTR1A, ACTR2, ADA, ADAM23,
ADAM8, ADAP1, ADD1, ADGRE1, ADGRL1, ADM2, ADNP, ADPRH, AEBP2, AEN, AFDN, AFF1, AFF4, AFTPH, AGBL1, AGO2, AGPS, AGRN, AHCYL1, AHCYL2, AHDC1, AHNAK, AHR, AHRR, AIG1,
AJUBA, AK3, AKAP11, AKIP1, AKR1C1, AKT2, ALAS1, ALCAM, ALDH1L1, ALDH2, ALDH6A1, ALKBH5, ALS2, AMPD2, AMPD3, ANK1, ANKRD13C, ANKRD33B, ANKRD52, ANO10, ANO3, ANXA6, AP1B1, AP1M1, AP2B1,
AP5B1, APBB1IP, APOL1, AQP9, ARAF, ARAP1, ARF3, ARF6, ARFGEF2, ARHGAP17, ARHGAP23, ARHGAP31, ARHGAP6, ARHGAP9, ARHGEF11, ARHGEF12, ARHGEF17, ARHGEF2, ARHGEF25, ARHGEF3, ARID2, ARID5A, ARMC5, ARRB1, ASCC3,
ASIC5, ASMTL, ASPH, ASXL2, ATF3, ATF5, ATF7, ATF7IP, ATG2A, ATL3, ATMIN, ATN1, ATP11B, ATP1B1, ATP2A3, ATP2B4, ATP2C1, ATP5F1D, ATXN1L, B3GNT9, B4GALT6, BACE1, BAHD1, BAZ1A, BAZ2A,
BBC3, BBX, BCAR1, BCAS3, BCKDK, BCL2L1, BCL2L2, BCL3, BCL9, BCL9L, BCR, BEND4, BEX2, BHLHE22, BIN1, BIRC3, BMAL2, BMF, BMPR2, BORCS6, BRAF, BRD1, BRIP1, BRSK1, BTG1,
BTG2, BTN3A3, BUB1B-PAK6, C1D, C20orf204, C2orf69, CACNB3, CACNB4, CALCOCO1, CALHM2, CAMSAP3, CAMTA2, CAPN1, CAPN2, CARM1, CARMIL1, CARS1, CASK, CASP1, CASTOR2, CAVIN2, CBX1, CBX5, CBX6, CBX7,
CCDC152, CCDC50, CCL22, CCL3, CCL4, CCND1, CCND2, CCNG1, CCNI, CCNI2, CCNK, CCNT1, CCR7, CD200, CD226, CD274, CD276, CD2BP2, CD38, CD44, CD59, CD80, CD82, CD86, CD99L2,
CDC40, CDC42EP4, CDC42SE1, CDIPT, CDKL5, CDKN1B, CDPF1, CDR2, CDV3, CDYL2, CERK, CERS6, CERT1, CES5A, CFLAR, CHCHD10, CHD3, CHD4, CHDH, CHI3L1, CHIC1, CHRM3, CILK1, CIMAP1B, CKAP4,
CKB, CLEC16A, CLIC2, CLIP2, CLSTN1, CLTC, CLUH, CNDP2, CNOT12, CNRIP1, COL13A1, COL22A1, COLEC10, COMMD3-BMI1, COPB2, COPG1, COPZ1, CORO1A, CORO1B, CORO1C, CPEB4, CPOX, CRAT, CREBBP, CREBL2,
CREBRF, CRIM1, CRIP3, CRTC2, CRY2, CRYBG1, CRYM, CS, CSF1, CSNK1A1, CSNK1D, CSNK1G3, CSRNP1, CSRNP2, CST3, CTAG2, CTBP1, CTC1, CTDNEP1, CTDSP2, CTNNA1, CTNND1, CTR9, CTSO, CTTN,
CTTNBP2NL, CXXC5, CYB561A3, CYB5R2, CYBB, CYFIP1, CYLD, CYRIA, CYS1, CYTH1, DAAM1, DACT1, DAPK1, DBN1, DCAF15, DCAF7, DCAF8, DCAF8L1, DCBLD1, DCPS, DCTN2, DCTN4, DCUN1D1, DDAH1, DDB1,
DDR2, DDX23, DDX3X, DDX6, DEDD2, DEF6, DENND11, DENND3, DENND6B, DGKI, DHX36, DIP2B, DLAT, DLG1, DNAAF9, DNAJB2, DNAJB5, DNAJC14, DNAJC6, DNASE1L1, DNPEP, DOK3, DPYD, DPYSL2, DRAM1,
DSE, DTX3, DTX3L, DTX4, DUSP10, DUSP16, DUSP2, DUSP4, DUSP5, DYNC1H1, DYNLT3, DYRK1A, EBI3, EDN1, EDNRB, EEF1A2, EEF2K, EFHD2, EFTUD2, EHBP1, EHD1, EHD4, EIF2AK3, EIF3F, EIF4EBP2,
EIF4G2, ELAC2, ELOA, EMP3, ENTREP3, EOMES, EPB41L1, EPB41L2, EPHA3, EPHA4, EPHB1, EPS8, ERBB2, ESYT2, ETV3, ETV6, EXPH5, EXT2, EZR, F8A1, FAM120B, FAM169A, FAM171B, FAM53C, FAT1,
FATE1, FBN1, FBRS, FBRSL1, FBXL4, FBXO30, FBXO31, FBXO32, FBXO33, FBXW4, FBXW7, FCER2, FCGRT, FCHO2, FCRLA, FDXR, FERMT2, FERMT3, FKBP10, FKBP9, FLII, FLNA, FLRT3, FMNL1, FMNL3,
FNDC3A, FNIP2, FOXJ2, FOXO3, FOXP4, FRMD4A, FRMD6, FRMPD2, FSCN1, FURIN, FUT4, FXR1, FYCO1, FZD8, GABRA3, GADD45A, GADD45B, GAGE2E, GATAD2B, GBE1, GBP1, GBP2, GBP4, GBP5, GBP6,
GCC1, GDAP2, GDF11, GFPT1, GGA1, GGA3, GHR, GID4, GLB1, GLDC, GLIS1, GLIS2, GM2A, GNA15, GNS, GOPC, GPKOW, GPR132, GPR137B, GPR153, GPRASP2, GPSM3, GPX7, GRID1, GRK3,
GRK5, GRN, GSE1, GSK3B, GSPT2, GSTM3, GTF2A1, GTF2IRD1, GTF3C1, GTPBP1, GTPBP4, GXYLT1, GYPE, GYS1, H1-10, HAPLN3, HAPSTR1, HBD, HBG2, HCLS1, HDAC2, HDGFL1, HDGFL3, HEBP2, HECTD3,
HEPH, HERC5, HERPUD1, HGH1, HINT3, HIVEP1, HLA-A, HLA-DRB4, HMCES, HMG20B, HNF1B, HNRNPA0, HNRNPA1, HNRNPLL, HOMER3, HOOK1, HOOK3, HOXC4, HSF2, HSPA1B, HSPA4, HSPH1, HTR1F, HTR2C, IDH2,
IDS, IER3, IER5, IFFO2, IGF2R, IGFBP4, IGSF3, IKZF2, IKZF3, IL1R1, IL21R, IL4I1, ILDR1, ILRUN, INHBE, INKA2, INPP4A, INPP4B, INPP5K, INPPL1, INTS6, IP6K1, IPCEF1, IPO8, IQSEC1,
IRF2, IRF2BPL, IRF4, IRF5, ITGA5, ITGAL, ITGB1, ITGB5, ITGB7, ITGB8, ITM2C, ITPK1, ITPR2, ITPR3, ITPRIPL2, ITSN2, IVL, JADE2, JMY, JPH4, JUN, JUND, JUP, KALRN, KANK2,
KANSL1L, KCNC4, KCND2, KCNH8, KCNIP2, KCNJ3, KCNMA1, KCNN1, KCNN3, KCNN4, KCTD1, KDM2A, KDM2B, KDM3B, KDM5B, KDM5C, KDM6A, KDM6B, KEAP1, KHDRBS1, KIAA0232, KIAA0930, KICS2, KIF1B, KIF1C,
KIF21B, KIF2A, KIF3A, KIF5A, KIFAP3, KL, KLC3, KLF13, KLF8, KLF9, KLHL15, KLHL24, KLHL6, KLHL9, KLK1, KMT2B, KPNA3, KPNA6, KRABD3, KRT8, KRTAP17-1, LAD1, LAG3, LAMC1, LAMC2,
LAMP5, LARGE1, LARP4, LARP4B, LASP1, LATS1, LCA5, LDAF1, LDLRAD4, LGALS3BP, LIF, LIMS1, LIN7A, LITAF, LIX1L, LLGL1, LMBR1L, LMNA, LMO4, LOC102724428, LONP2, LPIN1, LRCH1, LRCH2, LRFN1,
LRP3, LRPAP1, LRRC1, LRRC49, LRRTM4, LSP1, LTBP3, LTBP4, LUZP1, LUZP4, LXN, LY75-CD302, LYN, LZTS1, MACC1, MAD1L1, MAF1, MAFG, MAGEA1, MAGEB6, MAGEC2, MAGED1, MAML1, MAN1A1, MANEA,
MAP1B, MAP2K2, MAP2K3, MAP2K4, MAP3K11, MAP3K14, MAP3K4, MAP3K5, MAP4, MAP4K2, MAP7D1, MAP7D2, MAPK3, MAPKAPK2, MAPKBP1, MARCHF8, MARCHF9, MARCKS, MAST3, MBD4, MBNL1, MBOAT2, MCC, MCL1, MDGA1,
MDM2, MED12, MED14, MED23, MED24, MED25, MEF2D, MEIS2, MELTF, METTL14, METTL16, MFHAS1, MGLL, MIA3, MID1IP1, MIDN, MIEF2, MINK1, MKNK2, MKRN1, MLF2, MLLT3, MOB1B, MOB2, MOB3A,
MOB3B, MOGAT3, MON1B, MON2, MPRIP, MRFAP1, MRTFA, MSL1, MSL2, MSX1, MT2A, MTA2, MTCL2, MTMR4, MUC13, MVP, MXD4, MYEF2, MYG1, MYH10, MYH9, MYO18A, MYO1E, MYO3B, MYO5A,
MYO6, MYO9B, MYRF, NAA30, NAA60, NAB2, NACC2, NAPRT, NAPSA, NATD1, NAV2, NBEA, NCALD, NCAM2, NCF2, NCKAP1L, NCOA1, NCOR1, NECTIN1, NEDD1, NEDD4L, NEDD9, NEK9, NEURL3, NEUROG3,
NEXMIF, NF2, NFAT5, NFIX, NFKB1, NFKB2, NFKBIA, NFKBIE, NFKBIZ, NHSL3, NIBAN1, NIBAN2, NLGN2, NLRC5, NLRP2, NLRP5, NNT, NOL4, NOL4L, NPRL3, NR1D2, NR3C1, NRBP1, NRXN2, NSMF,
NT5DC1, NTN1, NTS, NUB1, NUCKS1, NUDT16, NUMA1, NUMB, NUS1, OAS3, OGFRL1, OLFML2A, OR2V1, OR51B4, OR51B5, ORAI3, ORMDL3, OTUD1, OTUD4, OTUD5, OXTR, P2RY8, P3H4, PABPC4, PACS1,
PADI2, PAFAH1B1, PAPLN, PAPOLG, PAQR7, PARP1, PARP14, PARP9, PARVB, PATJ, PAX9, PBX3, PBXIP1, PCBP2, PCCB, PCDHA4, PCDHB16, PCGF2, PCGF5, PCIF1, PCMTD1, PCTP, PDCD1LG2, PDLIM5, PDLIM7,
PDZD8, PELP1, PEX5, PEX5L, PFKL, PFKM, PFN2, PGF, PGPEP1, PHF1, PHF10, PHF8, PHGDH, PHKG2, PHLDA3, PHLPP2, PHRF1, PIGR, PIK3CA, PIK3CB, PIK3R3, PIK3R5, PIKFYVE, PIM2, PIP5K1B,
PITPNA, PITPNC1, PITPNM1, PKN1, PKN2, PKNOX2, PLA1A, PLAA, PLAAT3, PLCG1, PLCL1, PLCXD1, PLCXD2, PLEC, PLEKHG3, PLEKHM1, PLEKHM3, PLEKHO2, PLOD2, PLPP3, PLSCR3, PLXNA1, PLXNB1, PLXNB2, PM20D1,
PNKD, PNRC1, POLR1A, POLR2A, POU2F2, POU3F1, PPFIA1, PPFIBP2, PPM1A, PPM1D, PPP1CB, PPP1R11, PPP1R18, PPP1R3D, PPP1R9B, PPP2R1A, PPP2R5A, PPP2R5B, PPP4R3C, PPTC7, PRDM1, PRDM2, PREX1, PRKAA1, PRKAR1A,
PRKCA, PRKCB, PRKCD, PRKCSH, PRKD2, PRKG1, PRPSAP2, PRR13, PRR7, PRRC2A, PRXL2B, PSIP1, PSMD2, PTEN, PTGES2, PTK2B, PTK7, PTMS, PTP4A3, PTPN1, PTPN14, PTPRF, PTPRS, PUM1, PXDN,
PYCR2, PYGO2, QSOX1, RAB21, RAB3GAP2, RAB42, RAB5B, RAB7A, RAB9A, RABEP1, RAC2, RACGAP1, RALB, RANBP9, RANGAP1, RAP2B, RASAL3, RASGRP1, RASSF2, RASSF3, RASSF4, RASSF6, RB1, RB1CC1, RBM15B,
RBSN, RELA, REPIN1, REPS1, REV3L, REXO1, RFFL, RFTN1, RFX3, RFX5, RGS16, RHOG, RHOQ, RHOV, RIC1, RILPL2, RIMBP2, RIMS3, RMND5A, RNASE12, RNASEH1, RNASEH2A, RNASEK, RNF11, RNF111,
RNF145, RNF146, RNF157, RNF19A, RNF19B, RNF38, RNF4, RNF40, RNF43, RNF44, RNPEP, RNPEPL1, ROBO1, ROBO2, RPL22L1, RPRD2, RRAGA, RRM2B, RRN3, RSBN1, RTCB, RTL6, RUBCN, RUNX1, RUNX3,
RXRB, S100A6, SACK1G, SAMD8, SARM1, SART1, SART3, SBF1, SCAF1, SCAF8, SCD5, SCRN1, SCYL1, SCYL2, SDC1, SDHA, SEC24B, SEC31A, SECISBP2L, SELENON, SELENOW, SEMA3F, SEMA4B, SEMA4C, SEMA6D,
SEMA7A, SEPHS2, SEPTIN8, SERINC2, SERPINB9, SERTAD2, SESN2, SF3A1, SGPP2, SGSM2, SH3BP1, SH3BP2, SH3GLB1, SH3KBP1, SH3RF1, SH3TC1, SHC1, SHF, SHKBP1, SHROOM3, SIAH2, SIK2, SIPA1L3, SIX5, SLAMF1,
SLC12A7, SLC15A3, SLC25A21, SLC25A37, SLC2A13, SLC2A2, SLC35C1, SLC38A1, SLC6A4, SLC75A1, SLC7A7, SLFN13, SLFN5, SLITRK5, SLITRK6, SMAD3, SMAD4, SMAD5, SMAP2, SMARCA5, SMARCC2, SMARCD1, SMCR8, SMG6, SMG9,
SMIM44, SMURF2, SNN, SNTB1, SNX29, SNX33, SOCS1, SOCS4, SOCS5, SOCS6, SON, SOS1, SOS2, SOX4, SPANXB1, SPANXN4, SPATA18, SPIB, SPIN3, SPINK5, SPINT1, SPINT2, SPIRE1, SPRY2, SPRYD3,
SPTBN1, SPTY2D1, SQSTM1, SRC, SRCAP, SRF, SRPK2, SSH1, SSX2, SSX2B, ST3GAL2, STAG2, STAT2, STAT3, STAT5A, STAT5B, STAT6, STEAP2, STK11, STK4, STX4, STX6, SULF2, SUPT5H, SV2A,
SWAP70, SYK, SYNE1, SYNE3, SYNJ2, SYNPO, SYNRG, TACC1, TAF4B, TAOK2, TASL, TAX1BP3, TBC1D1, TBC1D10B, TBC1D16, TBC1D30, TBC1D4, TBX22, TDO2, TENM3, TENT4B, TENT5A, TESK1, TESPA1, TET3,
TFDP2, TFE3, TFIP11, TGFB1, TGFB1I1, TGOLN2, THY1, TIPARP, TJP2, TLE3, TLE4, TLN1, TLN2, TM7SF3, TMCC1, TMCC3, TMEM102, TMEM119, TMEM120A, TMEM127, TMEM140, TMEM176A, TMEM178B, TMEM54, TMT1A,
TNFAIP2, TNFAIP3, TNFRSF13C, TNFRSF8, TNFSF12, TNIK, TNIP1, TNIP2, TNPO2, TNRC6B, TOM1L2, TOP2B, TOR4A, TP53, TP63, TP73, TRAF1, TRAF3, TRAF7, TRAFD1, TRAPPC1, TRAPPC9, TRIM24, TRIM68, TRIM71,
TRIM8, TRIO, TRIP10, TRIP12, TRIP6, TRO, TRPV2, TSC22D2, TSC22D3, TSHZ1, TSLIG3B, TSPAN11, TSPAN33, TSPO, TSPYL1, TSPYL4, TSR1, TSR2, TTC9, TTLL7, TULP4, TXLNB, TYW3, UBA1, UBA7,
UBALD2, UBD, UBE2H, UBE2R2, UBE2Z, UBL7, UBQLN2, UBR5, UBXN6, UBXN7, UCP2, ULK1, UNC119, UNC119B, UNC13D, USB1, USP11, USP12, USP22, USP24, USP30, USP34, USP43, USP47, USP5,
USP9X, UTS2B, UTS2R, VANGL2, VASH2, VASP, VAT1, VCAN, VCP, VMA22, VPS26B, VPS35L, VPS53, VPS54, VPS8, VTA1, VWA8, WAPL, WARS1, WASF2, WASHC2C, WBP11, WBP2, WDR1, WDR26,
WDR81, WDTC1, WNT11, WNT5B, WSB2, WWTR1, XIRP2, XPC, XPO6, XRN1, YPEL5, YTHDF3, YY1, ZBED1, ZBTB18, ZBTB20, ZBTB21, ZBTB24, ZBTB38, ZBTB39, ZBTB4, ZBTB47, ZBTB7A, ZBTB7B, ZC3H12A,
ZC3H12D, ZC3H3, ZEB2, ZER1, ZFAND3, ZFAND5, ZFP36L1, ZFX, ZFYVE1, ZHX1, ZIM3, ZMAT3, ZNF134, ZNF148, ZNF18, ZNF213, ZNF219, ZNF275, ZNF282, ZNF318, ZNF322, ZNF33B, ZNF358, ZNF43, ZNF432,
ZNF44, ZNF48, ZNF486, ZNF516, ZNF518B, ZNF525, ZNF532, ZNF548, ZNF615, ZNF629, ZNF646, ZNF687, ZNF689, ZNF699, ZNF710, ZNF736, ZNF737, ZNF740, ZNF746, ZNF764, ZNF772, ZNF777, ZNF805, ZNF808, ZNF841,
ZNF90, ZNF93, ZNFX1, ZNRF1, ZSWIM4, ZSWIM8, ZUP1, ZXDA, ZXDB, ZYX

Study: GSE135030
